Lofemizole
Homo sapiens, Enrichr library LINCS L1000 Chem Pert Consensus Sigs

Set type: genes differentially expressed after treatment with a drug or compound
Resource: https://maayanlab.cloud/sigcom-lincs/#/Download

Up-regulated or higher (248):
RNF167 KRT13 CFH TTN DHRS7 ZNF586 LYRM1 FBLN5 FRZB CYP1B1 PRKCA AOX1 FGFR3 CXCL2 ZNF430 ALCAM AQP4 SERPINE2 ANPEP CFI SGK1 CRK CCL20 ATF3 TMEM47
AKAP12 HSDL2 CHAC1 FEZ2 BCAT1 ID1 CST4 CD99 CAB39 GGH DPYSL3 ZBTB18 EDN1 FERMT1 IL7R MPZL2 TIMM9 DFFA STAR CPVL LTF NUP37 BEX4 CD2 ADORA2B
PEG3 TFPI2 KLF4 CEP68 NDUFB5 TMEM123 MCL1 ARL3 FABP5 CLU MCUR1 NR0B1 BPIFA1 TNFRSF21 S1PR1 BAMBI MEIS2 IER3 GCH1 PDZD2 AOC1 OPN3 CORO1A RECQL PRDX4
SLC47A1 WT1 SCARB1 ID3 UBR7 ITGA4 EAPP CLEC2B PLCB1 CILP ABCC4 LY96 CXCL8 MYBPC1 CHI3L1 SLC7A11 HBEGF CD52 SAV1 DHRS3 STEAP1 MMD MBOAT7 FZD10 C3
GSTO1 RBP1 MOB4 TPM2 MAP3K7CL SLC7A5 DLK1 CST1 AIDA C1R ATP2A2 PLA2G4A RELB STAP2 GLUL S100P ADH1C MYL1 BIRC3 MN1 EFEMP1 BCL2A1 BTG3 SNCA FRG1
GOLT1B NFE2L2 ADGRG2 SMAGP EVI2A GRK5 GLRX5 GJA1 PTX3 CCR7 ZFPM2 MYL2 SEL1L3 AREG PDK4 SMPX CEBPZ PBX1 GLUD2 F3 CXCL1 ANXA1 GALNT6 TMEM38B HTRA1
HBB ADH5 GSTA4 ITGA5 ME2 BIN1 GIMAP4 RNF13 ATP1A1 CDC42EP3 HMGCS2 GATM DHRS2 HMGA1 CD44 BID DLST COQ8A CLIC5 ACTN2 GADD45A DKK4 TFF3 PDIA3 MEIS1
CEP57 PTGIS TFB2M ROBO1 TFPT AP2B1 CD48 CSRP3 ITGA6 MAP3K5 CNIH1 FBXL7 F2RL1 C7 PTPRZ1 RARRES2 RANBP9 RORA SPOCK1 FOXF2 ZEB1 SPINK5 DOK5 EGR2 PHLDA1
HOPX SLAMF1 DKK1 SERPINA3 CASP4 ACD MYOT ALDH3A1 KLF2 ICAM2 CDCA4 TGFB1 LARP6 IGFBP4 KLF9 TFPI FHL1 TIPARP KLRB1 CUEDC2 PKIA TCF21 TCEAL9 CSF2RB RHOB
F2R ALDH1A1 NXT1 SGCE GAS1 DUSP5 MAL IL15 ORC1 CDKN1B GLIPR1 ECI2 RPS4Y1 MYL6B TCIM RGCC DMBT1 APOLD1 CD40 GNLY MYH2 LAMP3 GIMAP6

Down-regulated or lower (243):
ABCA1, ABCA2, ABCC5, ABCG2, ACKR3, ADGRA3, ADGRG6, ADGRL2, AGRN, AIM2, ALG13, AMPD2, ANKRD10, ANXA3, APOBEC3B, ARFGEF1, ARGLU1, ASS1, AUTS2, AZU1, BCHE, BRD2, BSCL2, CA2, CACNA1D,
CADM1, CALCA, CARMIL1, CCL18, CCNA1, CCNB1, CCNL1, CCNL2, CD14, CD74, CDA, CDH1, CDH18, CDH3, CDK5RAP3, CKB, CLDN7, CLTB, COL11A1, COL3A1, COL5A1, COL5A2, COL6A2, COL6A3, COL9A2,
COL9A3, CRABP1, CSAD, CSGALNACT1, CTSG, CUX1, CXCL12, DCLK1, DCP2, DDX42, DENND2D, DMTF1, DMXL2, DNAJA3, EEF1A2, ELANE, ENAH, ENC1, ENO2, ENTPD4, EPB41L4B, EPCAM, EPS8L2, ESR1, FARP1,
FBP1, FNBP4, FOS, FOXC1, FUCA1, GATA3, GLA, GOLGA8A, GOLGA8H, GPER1, GRHL2, GSE1, GUSB, HDAC6, HEPH, HLA-DRA, HMG20B, HNRNPH1, HOOK2, HSPA6, IGFBP3, IGSF3, IRF7, IRF8, KHDC4,
KIF20A, KRT14, L1CAM, LAMA5, LCN2, LGR5, LIMCH1, LONP2, LSM5, LUC7L3, LUM, LYN, MAFB, MAPK8IP3, MARCKS, METRN, MICAL1, MICALL2, MLPH, MLXIP, MMP3, MMP9, MPO, MSRA, MYO6,
NCOA2, NDNF, NEFM, NISCH, NKTR, NMNAT2, NOTCH2NLA, NPIPA1, NR2C1, NR2F6, NSUN5, OGDHL, OGT, OLFML2B, OSBPL10, P4HTM, PAXBP1, PCDH9, PCLO, PDGFA, PDZK1IP1, PFKFB3, PGGHG, PHLDA2, PILRB,
PLBD1, PLK2, PLXNA1, PLXNB1, PLXND1, PMEPA1, PMP22, PNISR, PNN, POSTN, PPIC, PPL, PPM1H, PROM1, PRSS23, PTGER4, RBM47, RBM5, RBM6, RBP4, REEP5, RFX5, RHBDF1, RNASE3, RND3,
RPL10, RSRP1, S100A11, SAT1, SATB2, SCUBE2, SELENOP, SEMA3C, SFRP4, SH3BGRL, SHC1, SLC1A1, SLC27A2, SLC27A3, SLC75A1, SMAD1, SMYD2, SNAI2, SNX7, SON, SOX4, SOX9, SPATA20, SPINT2, SPON1,
SPP1, SPSB3, SS18L1, ST6GALNAC2, STC1, STK26, STK39, STMN2, STUB1, STX1A, SYT17, TARBP1, TBX3, TCFL5, TENT5A, TEX10, TIMM22, TMPRSS2, TNC, TNFSF13, TP53, TPD52, TRIM36, TRPS1, TSC2,
TSPAN13, TSPAN4, TXLNA, TYMP, VAMP1, VAMP8, VCL, VEGFA, VNN1, WDR6, WSB1, XPO7, ZBTB35, ZC3H11A, ZIC1, ZNF395, ZNF589, ZNF638
